Organism: Homo sapiens
Source: Harmonizome dataset Carcinogenome Chemical Perturbation Carcinogenicity Signatures
Set type: small molecule perturbation
Association: gene-small molecule perturbation associations by differential expression of gene following small molecule perturbation
Measurement: gene expression by L1000 assay

Increased expression (25):
CBR3 PEX11A CARMIL1 MAMLD1 BZW2 ABCC5 AMDHD2 CCNA1 CHMP6 INPP4B KIF20A MLLT11 KIF5C IKBKE LPAR2 ABHD6 PPARG CRTAP IKZF1 POLE2 ZNF589 CXCL2 GNAI1 ATP11B NUP133

Decreased expression (16):
- ST6GALNAC2 (ST6 N-acetylgalactosaminide alpha-2,6-sialyltransferase 2)
- NGRN (neugrin, neurite outgrowth associated)
- CDC20 (cell division cycle 20)
- HERPUD1 (homocysteine inducible ER protein with ubiquitin like domain 1)
- PCNA (proliferating cell nuclear antigen)
- DHRS7 (dehydrogenase/reductase 7)
- TUBB6 (tubulin beta 6 class V)
- NRIP1 (nuclear receptor interacting protein 1)
- MRPS2 (mitochondrial ribosomal protein S2)
- GDF15 (growth differentiation factor 15)
- PLK1 (polo like kinase 1)
- CNDP2 (carnosine dipeptidase 2)
- CCDC86 (coiled-coil domain containing 86)
- EIF5 (eukaryotic translation initiation factor 5)
- HTRA1 (HtrA serine peptidase 1)
- DDX3Y (DEAD-box helicase 3 Y-linked)

Set: CRCGN014_HEPG2_24H:C05
1,1,1-trichloroethane, technical grade 39.0 um perturbation at 24 h in HEPG2 (Carcinogenome)
